Organism: Homo sapiens
Source: Harmonizome dataset Tahoe Therapeutics Tahoe 100M Perturbation Atlas
Set type: drug perturbation
Association: gene-drug perturbation associations by differential expression of gene following drug perturbation
Measurement: gene expression by RNA-seq

Increased expression (100):
FLNB, BAIAP2L1, LAMB3, IGFBP3, HMGA1, PABPC1, NDRG1, PLEC, FOSL1, TPM3, SMURF1, LMTK2, MCL1, MUC17, RPS3, HNRNPA1, EEF1A1, DSCAM, UBC, MPRIP, MYH9, PPP1R15A, SPTBN1, MYL6, RNASE1,
GRB10, POTEF, PCBP2, RPL37A, NCOR2, VASP, RPS12, RPS2, MSN, EEF1G, TNIP1, HSPA8, YTHDC1, ITPR3, CEACAM1, ITGB4, RPL13A, AKAP13, RPS8, MXD1, UPP1, KCNK1, TRRAP, SMAD3, UBA6,
CAPRIN2, EPHA2, HNRNPA2B1, SLK, RPS13, NOS1AP, HDGF, GPRC5A, PRRC2C, CCNY, CYP3A5, RPS29, CHMP4B, RPL5, OSBP2, OPTN, RPL36A, B4GALT5, SET, RPL23, RBCK1, BNIP3L, RPL9, ARRDC3, PTPRF,
RPS7, ACTN4, P4HB, DNAJC5, NACA, RPLP2, LRRFIP1, CUL3, ANKRD11, KLK10, RASA3, EEF2, KIRREL1, CD59, LAMC2, PFN1, LDHA, ACVR1, NDEL1, NPAS2, RPS27, ASAP1, DNAJB6, FA2H, ZMIZ1

Decreased expression (100):
- TMSB10 (thymosin beta 10)
- VCAN (versican)
- YWHAZ (tyrosine 3-monooxygenase/tryptophan 5-monooxygenase activation protein zeta)
- CD55 (CD55 molecule (Cromer blood group))
- AHNAK (AHNAK nucleoprotein)
- BZW1 (basic leucine zipper and W2 domains 1)
- S100A10 (S100 calcium binding protein A10)
- PTMA (prothymosin alpha)
- LOC112694756 (uncharaterized LOC112694756)
- LMO7 (LIM domain 7)
- DSG2 (desmoglein 2)
- VIM (vimentin)
- VCL (vinculin)
- GAPDH (glyceraldehyde-3-phosphate dehydrogenase)
- ANXA2 (annexin A2)
- F3 (coagulation factor III, tissue factor)
- RRBP1 (ribosome binding protein 1)
- MYOF (myoferlin)
- HSPA5 (heat shock protein family A (Hsp70) member 5)
- CD2AP (CD2 associated protein)
- HDLBP (high density lipoprotein binding protein)
- AKAP12 (A-kinase anchoring protein 12)
- ZBTB20 (zinc finger and BTB domain containing 20)
- SP100 (SP100 nuclear body protein)
- AP3B1 (adaptor related protein complex 3 subunit beta 1)
- RPS24 (ribosomal protein S24)
- NFE2L2 (NFE2 like bZIP transcription factor 2)
- PARP14 (poly(ADP-ribose) polymerase family member 14)
- PTPRR (protein tyrosine phosphatase receptor type R)
- RPLP1 (ribosomal protein lateral stalk subunit P1)
- HMGA2 (high mobility group AT-hook 2)
- TXNIP (thioredoxin interacting protein)
- FBXO11 (F-box protein 11)
- RPLP0 (ribosomal protein lateral stalk subunit P0)
- SAMD9 (sterile alpha motif domain containing 9)
- STAU1 (staufen double-stranded RNA binding protein 1)
- ERRFI1 (ERBB receptor feedback inhibitor 1)
- SERINC5 (serine incorporator 5)
- FTL (ferritin light chain)
- RASAL2 (RAS protein activator like 2)
- DDX60L (DExD/H-box 60 like)
- EHBP1 (EH domain binding protein 1)
- PDLIM5 (PDZ and LIM domain 5)
- ITGB1 (integrin subunit beta 1)
- IRF2BP2 (interferon regulatory factor 2 binding protein 2)
- ITPRID2 (ITPR interacting domain containing 2)
- RSL1D1 (ribosomal L1 domain containing 1)
- BRIP1 (BRCA1 interacting DNA helicase 1)
- KDM3A (lysine demethylase 3A)
- NPSR1 (neuropeptide S receptor 1)
- H1-0 (H1.0 linker histone)
- ARPC2 (actin related protein 2/3 complex subunit 2)
- DIAPH2 (diaphanous related formin 2)
- FNDC3B (fibronectin type III domain containing 3B)
- RESF1 (retroelement silencing factor 1)
- SLC35F3 (solute carrier family 35 member F3)
- IER3 (immediate early response 3)
- PITPNC1 (phosphatidylinositol transfer protein cytoplasmic 1)
- ZMYND8 (zinc finger MYND-type containing 8)
- HSP90B1 (heat shock protein 90 beta family member 1)
- PERP (p53 apoptosis effector related to PMP22)
- ROCK2 (Rho associated coiled-coil containing protein kinase 2)
- TMEM263 (transmembrane protein 263)
- RNF213 (ring finger protein 213)
- RIGI (RNA sensor RIG-I)
- RAD21 (RAD21 cohesin complex component)
- RAP1B (RAP1B, member of RAS oncogene family)
- SLC38A2 (solute carrier family 38 member 2)
- ARF1 (ARF GTPase 1)
- ASH1L (ASH1 like histone lysine methyltransferase)
- ARHGAP5 (Rho GTPase activating protein 5)
- NT5C2 (5'-nucleotidase, cytosolic II)
- ETS1 (ETS proto-oncogene 1, transcription factor)
- DCBLD2 (discoidin, CUB and LCCL domain containing 2)
- CANX (calnexin)
- HSP90AA1 (heat shock protein 90 alpha family class A member 1)
- RAB10 (RAB10, member RAS oncogene family)
- PDE4D (phosphodiesterase 4D)
- CDK6 (cyclin dependent kinase 6)
- ZC3H11A (zinc finger CCCH-type containing 11A)
- KRT18 (keratin 18)
- VDAC1 (voltage dependent anion channel 1)
- MBD5 (methyl-CpG binding domain protein 5)
- EIF2AK2 (eukaryotic translation initiation factor 2 alpha kinase 2)
- ARF4 (ARF GTPase 4)
- S100A4 (S100 calcium binding protein A4)
- PTPRK (protein tyrosine phosphatase receptor type K)
- MAML2 (mastermind like transcriptional coactivator 2)
- ASPH (aspartate beta-hydroxylase)
- LAMA4 (laminin subunit alpha 4)
- SLC5A3 (solute carrier family 5 member 3)
- DDX17 (DEAD-box helicase 17)
- PNRC1 (proline rich nuclear receptor coactivator 1)
- NBEAL1 (neurobeachin like 1)
- RABGAP1L (RAB GTPase activating protein 1 like)
- GREB1L (GREB1 like retinoic acid receptor coactivator)
- IFI16 (interferon gamma inducible protein 16)
- TM4SF1 (transmembrane 4 L six family member 1)
- SLC25A36 (solute carrier family 25 member 36)
- CALM2 (calmodulin 2)

Set: Almonertinib (mesylate)_AsPC-1
Almonertinib (mesylate) perturbation in AsPC-1 cell line (Tahoe Therapeutics)
